# calcium folinate-7401

Organism: Homo sapiens
Source: Harmonizome dataset CMAP Signatures of Differentially Expressed Genes for Small Molecules
Set type: small molecule perturbation
Association: gene-small molecule associations by differential expression of gene following small molecule perturbation
Measurement: gene expression by microarray

Increased expression (99):
- ACRV1 (acrosomal vesicle protein 1)
- ADGRB2 (adhesion G protein-coupled receptor B2)
- ADRA1D (adrenoceptor alpha 1D)
- ARHGAP45 (Rho GTPase activating protein 45)
- ARL15 (ARF like GTPase 15)
- BAZ2A (bromodomain adjacent to zinc finger domain 2A)
- CASP8 (caspase 8)
- CCDC198 (coiled-coil domain containing 198)
- CCL21 (C-C motif chemokine ligand 21)
- CCNJ (cyclin J)
- CNTNAP2 (contactin associated protein 2)
- COL14A1 (collagen type XIV alpha 1 chain)
- COLGALT2 (collagen beta(1-O)galactosyltransferase 2)
- CSHL1 (chorionic somatomammotropin hormone like 1)
- CTSF (cathepsin F)
- CYP2A6 (cytochrome P450 family 2 subfamily A member 6)
- CYP3A4 (cytochrome P450 family 3 subfamily A member 4)
- DDR1-DT (DDR1 divergent transcript)
- DRP2 (dystrophin related protein 2)
- ELL (elongation factor for RNA polymerase II)
- ERAP1 (endoplasmic reticulum aminopeptidase 1)
- EXOG (exo/endonuclease G)
- FH (fumarate hydratase)
- FN1 (fibronectin 1)
- FYB1 (FYN binding protein 1)
- GLYR1 (glyoxylate reductase 1 homolog)
- GNG3 (G protein subunit gamma 3)
- GPR137 (G protein-coupled receptor 137)
- GPRIN2 (G protein regulated inducer of neurite outgrowth 2)
- GRIK5 (glutamate ionotropic receptor kainate type subunit 5)
- GTF2A1 (general transcription factor IIA subunit 1)
- H2AJ (H2A.J histone)
- HOXA7 (homeobox A7)
- HPR (haptoglobin-related protein)
- ING4 (inhibitor of growth family member 4)
- IRAG2 (inositol 1,4,5-triphosphate receptor associated 2)
- IRAK4 (interleukin 1 receptor associated kinase 4)
- IRF2BP1 (interferon regulatory factor 2 binding protein 1)
- KCNAB1 (potassium voltage-gated channel subfamily A regulatory beta subunit 1)
- KCNS1 (potassium voltage-gated channel modifier subfamily S member 1)
- KIF5C (kinesin family member 5C)
- KRIT1 (KRIT1 ankyrin repeat containing)
- KRT6B (keratin 6B)
- LIMK2 (LIM domain kinase 2)
- LMO2 (LIM domain only 2)
- LPIN1 (lipin 1)
- MAPK12 (mitogen-activated protein kinase 12)
- MAPK14 (mitogen-activated protein kinase 14)
- MIA2 (MIA SH3 domain ER export factor 2)
- MUC1 (mucin 1, cell surface associated)
- NDOR1 (NADPH dependent diflavin oxidoreductase 1)
- NEB (nebulin)
- NEK11 (NIMA related kinase 11)
- NEURL1 (neuralized E3 ubiquitin protein ligase 1)
- NF2 (NF2, moesin-ezrin-radixin like (MERLIN) tumor suppressor)
- OGA (O-GlcNAcase)
- PASK (PAS domain containing serine/threonine kinase)
- PATZ1 (POZ/BTB and AT hook containing zinc finger 1)
- PCM1 (pericentriolar material 1)
- PDK3 (pyruvate dehydrogenase kinase 3)
- PDZK1 (PDZ domain containing 1)
- PGM5 (phosphoglucomutase 5)
- PIAS4 (protein inhibitor of activated STAT 4)
- PIK3CB (phosphatidylinositol-4,5-bisphosphate 3-kinase catalytic subunit beta)
- PKD1 (polycystin 1, transient receptor potential channel interacting)
- PLEKHG6 (pleckstrin homology and RhoGEF domain containing G6)
- PLEKHO2 (pleckstrin homology domain containing O2)
- PMP2 (peripheral myelin protein 2)
- PRKAR1B (protein kinase cAMP-dependent type I regulatory subunit beta)
- PRKAR2A (protein kinase cAMP-dependent type II regulatory subunit alpha)
- PTEN (phosphatase and tensin homolog)
- RARG (retinoic acid receptor gamma)
- ROR1 (ROR family WNT receptor 1)
- RUNX1 (RUNX family transcription factor 1)
- S100A13 (S100 calcium binding protein A13)
- SDC2 (syndecan 2)
- SIGLEC6 (sialic acid binding Ig like lectin 6)
- SIPA1L3 (signal induced proliferation associated 1 like 3)
- SIRAL2 (SIR2 antiphage like 2)
- SLC35C1 (solute carrier family 35 member C1)
- SLC7A8 (solute carrier family 7 member 8)
- SORBS1 (sorbin and SH3 domain containing 1)
- ST6GAL1 (ST6 beta-galactoside alpha-2,6-sialyltransferase 1)
- ST8SIA3 (ST8 alpha-N-acetyl-neuraminide alpha-2,8-sialyltransferase 3)
- STX6 (syntaxin 6)
- SYNPO2L (synaptopodin 2 like)
- TINAGL1 (tubulointerstitial nephritis antigen like 1)
- TLE4 (TLE family member 4, transcriptional corepressor)
- TLN2 (talin 2)
- TMEM121 (transmembrane protein 121)
- TNFSF10 (TNF superfamily member 10)
- TRAF2 (TNF receptor associated factor 2)
- TUBA3C (tubulin alpha 3c)
- VCAN (versican)
- VIPR2 (vasoactive intestinal peptide receptor 2)
- VPS13D (vacuolar protein sorting 13 homolog D)
- ZCWPW1 (zinc finger CW-type and PWWP domain containing 1)
- ZNF350 (zinc finger protein 350)
- ZNF358 (zinc finger protein 358)

Decreased expression (97):
CHM RAD54L2 MANBA NDE1 PTPN13 SUGCT FLRT3 GPALPP1 ADAT1 RAB17 SIGLEC15 TRIM52 SIRT6 CFAP44 TSC22D4 H3C8 TMEM183A GPRASP1 BTBD8 MLYCD TMEM156 KLHL36 GPATCH3 ENTPD3 TSPAN2
STK16 TTBK2 CHCHD7 DYNC1I1 PECR KDM4D OR7E47P HDAC4 DHX57 DIXDC1 CLN6 IPO8 EYA3 CHRNB1 ELP6 GNAZ SUN2 PRR7 VLDLR KIAA0513 GTF2H2B BICRA LPAR6 DRC8 SCN1B
ZNF253 CLDN15 FKBP10 TMC5 H2AC17 H3C3 LSR WDR62 SMAD7 PNRC1 UNKL CLEC2B BAK1 SIPA1 GPRASP3 FAM131A DOCK1 C10orf88 BCL2L13 POLDIP2 SELENBP1 SLC35F6 ASB7 ZBTB39 CUL9
NCS1 FHOD1 CDON RIN1 TMEM212 ADGRF1 CDK3 TNFSF12 F3 SLC4A1AP CENPC NEAT1 HOXC10 DYNC2I1 H2BC17 TCTN1 SETD6 PEX26 SECISBP2 UNC119 MEIS3P1 SLC17A5
